Organism: Homo sapiens
Source: Enrichr library LINCS L1000 Chem Pert
Set type: genes differentially expressed after treatment with a drug or compound
Resource: https://clue.io/

Up-regulated or higher (108):
ADD3 RPA1 LIMCH1 B3GALT4 DUSP1 ARL4C ALAS1 NFATC3 CEP97 FZD9 CA12 NOL3 C6orf120 DNMT3L WIPI1 BHMT2 FAM182B HEXIM1 COPS8 COL1A1 CBFB ITSN1 MAP3K4 AP3B1 ACKR4
CPNE6 MACROH2A1 AGPAT1 CYP2E1 GADD45A CPNE3 CAMK2B RETREG2 PROM1 CMPK1 DAG1 RASA1 MIA2 TEDC2 RIPOR1 AAK1 SPEN H2AX ZNF586 CAPN9 EID1 NFIB ATF7IP WWC2 ACAT2
COPS7B CA5BP1 CD8B DNASE1L3 NUDCD3 CDKN2A ISOC1 BBIP1 BAZ1B LAMA3 EXOG KIR3DL1 APBB2 ANGEL2 NR0B2 ANKRA2 CTNNA1 CD3E NPEPL1 ABI2 ABCG1 CTH CTBP2 ITGB4 CMA1
TAF9B CCNA1 ARF3 CSF2RA LOC220594 PPP1CC PROS1 ITGA8 COL18A1 CD163 GNAQ CREG1 GHR ARG2 PACSIN3 MCOLN1 PLXND1 DST LIG3 ZNF512B ABCA3 CXCL3 POLR3G APOF DCLK1
AKR1C2 HBS1L EDEM3 NR0B1 AMZ2 TGFB2 ARHGAP28 FXR1

Down-regulated or lower (81):
AASS, ADH5, ADM, ADSL, AIMP2, AP1M2, ARHGEF7, ARMH3, ATP5PD, ATP6V0E1, ATP9A, B4GALT3, BRF2, C1orf56, CALML3, CALML4, CD28, CDK4, CDK5RAP3, CENPM, CHRNA6, CLEC4M, COA1, CRHR2, CYP2A7P1,
CYTH1, DAXX, DCAF8, DDR2, DDX18, DDX31, DHRS2, DMAC2L, DOK4, EPRS1, ERLIN1, ESR1, FBN1, FGA, FTSJ1, GABRB3, GABRR2, GET1, GNAT1, GPATCH1, GPR137, GYG2, HFE, HINT1, HLA-DRA,
HUS1, JMJD6, KIF2C, KRT4, MACF1, MAPKAPK2, MCF2L, NIPSNAP1, NOSIP, NPR2, NUS1P3, OGT, OXA1L, PCM1, PIGV, RAP1GAP, RBM12B, RECK, RFX5, RGS10, SH3BP5, TCERG1, TMCO1, USB1, XPNPEP2,
ZNF10, ZNF232, ZNF783, ZNF79, ZNHIT2, ZNHIT6

Set: CPC006 HEC108 6H-trichostatin a-10.0
